Organism: Homo sapiens
Source: Enrichr library LINCS L1000 Chem Pert
Set type: genes differentially expressed after treatment with a drug or compound
Resource: https://clue.io/

Up-regulated or higher (164):
GDI1, TPM2, DUSP4, EIF2D, AHNAK2, LAMC2, ITPR3, ACTG2, LTBP1, GDF15, SOS2, H2AC25, MARCHF2, HOXD1, DSP, MMP7, TGFBI, CAMLG, GADD45A, OPTN, NUPR1, TSPAN1, EMP1, PNRC1, TPM1,
EPHB2, ZNF91, NT5E, PTPN12, FAXDC2, NAV2, WIPI1, CD99, PTPRK, RGS10, PLAU, CDK19, CDH3, NOTCH2NLA, RASGRP1, FXR1, ATP9A, H1-0, TPP1, RPS6KA2, PGGHG, EFNA1, JUP, CLDN4, DOCK9,
GPR137B, CD55, STAP2, ARMCX1, STK38L, IGBP1, CD9, PIK3IP1, MXI1, TIMP2, DKK3, SPOCK1, MARF1, NMNAT2, SNHG32, MME, ST6GALNAC2, DKK1, CBLB, FOXO1, BTG1, EGFR, NPC1, GCC2, PGLS,
FN1, PPL, PSD3, TCEAL4, GAS6, EPS8, TSC22D3, RARRES1, LDOC1, SAT1, POLD4, RNF103, SLC2A1, IDS, EIF3F, DNAJB2, IGFBP3, PRSS8, AHNAK, LRP10, ETHE1, TP53I3, H2AC6, ORAI3, TFPI2,
SNCA, MFAP5, CTSB, SIRT3, CA1, LAMP2, GSN, SERPINA3, MYL9, MTSS1, EPAS1, MET, FHL1, KDM5B, LGALS3, DHRS3, SOX4, GPX4, WDR13, SOD2, MICAL2, ITGA3, IFITM1, RIOK3, GTF2IRD1,
ABCC3, MYH11, ITGB4, HBP1, RAB40B, HLA-E, SEMA3C, CLDN3, CITED2, ZNF277, SLC35E2B, SPATA20, LXN, AMIGO2, WDR45, HMGCL, GRAMD2B, CCNG2, SULF1, HSPA2, BNIP3L, SPINT1, GRN, TNIP1, CAPG,
GADD45B, DEPP1, SH3BGRL, MTMR11, ITGAV, NDRG1, MYO6, STX1A, YPEL5, LAMB3, CRYAB, CIRBP, KLHL21, ANXA4

Down-regulated or lower (149):
- ALDH1A1 (aldehyde dehydrogenase 1 family member A1)
- ANP32E (acidic nuclear phosphoprotein 32 family member E)
- AQP3 (aquaporin 3 (Gill blood group))
- ATAD2 (ATPase family AAA domain containing 2)
- ATF5 (activating transcription factor 5)
- ATP5MC1 (ATP synthase membrane subunit c locus 1)
- BAG2 (BAG cochaperone 2)
- BCHE (butyrylcholinesterase)
- BCLAF1 (BCL2 associated transcription factor 1)
- BST2 (bone marrow stromal cell antigen 2)
- BTG3 (BTG anti-proliferation factor 3)
- C1QBP (complement C1q binding protein)
- CCNE2 (cyclin E2)
- CCT2 (chaperonin containing TCP1 subunit 2)
- CDC25A (cell division cycle 25A)
- CDC6 (cell division cycle 6)
- CDC7 (cell division cycle 7)
- CDK1 (cyclin dependent kinase 1)
- CDK6 (cyclin dependent kinase 6)
- CENPU (centromere protein U)
- CHRNA5 (cholinergic receptor nicotinic alpha 5 subunit)
- CKS2 (CDC28 protein kinase regulatory subunit 2)
- CSE1L (chromosome segregation 1 like)
- CSRP2 (cysteine and glycine rich protein 2)
- CTPS1 (CTP synthase 1)
- CYCS (cytochrome c, somatic)
- CYP4B1 (cytochrome P450 family 4 subfamily B member 1)
- DBF4 (DBF4-CDC7 kinase regulatory subunit)
- DDIT4 (DNA damage inducible transcript 4)
- DNAJA1 (DnaJ heat shock protein family (Hsp40) member A1)
- DONSON (DNA replication fork stabilization factor DONSON)
- DSCC1 (DNA replication and sister chromatid cohesion 1)
- DTL (denticleless E3 ubiquitin protein ligase adapter)
- DUSP2 (dual specificity phosphatase 2)
- EDNRB (endothelin receptor type B)
- EGR1 (early growth response 1)
- EIF1AX (eukaryotic translation initiation factor 1A X-linked)
- EIF4G1 (eukaryotic translation initiation factor 4 gamma 1)
- ELOVL6 (ELOVL fatty acid elongase 6)
- EXO1 (exonuclease 1)
- EZH2 (enhancer of zeste 2 polycomb repressive complex 2 subunit)
- FAM216A (family with sequence similarity 216 member A)
- FEN1 (flap structure-specific endonuclease 1)
- FGFR3 (fibroblast growth factor receptor 3)
- FKBP11 (FKBP prolyl isomerase 11)
- GAL (galanin and GMAP prepropeptide)
- GAS1 (growth arrest specific 1)
- GCH1 (GTP cyclohydrolase 1)
- GINS1 (GINS complex subunit 1)
- GINS2 (GINS complex subunit 2)
- GINS3 (GINS complex subunit 3)
- GUCY1A1 (guanylate cyclase 1 soluble subunit alpha 1)
- HAT1 (histone acetyltransferase 1)
- HMGCS1 (3-hydroxy-3-methylglutaryl-CoA synthase 1)
- HNRNPAB (heterogeneous nuclear ribonucleoprotein A/B)
- HSPD1 (heat shock protein family D (Hsp60) member 1)
- HSPE1 (heat shock protein family E (Hsp10) member 1)
- IFI44 (interferon induced protein 44)
- IL13RA2 (interleukin 13 receptor subunit alpha 2)
- IQGAP2 (IQ motif containing GTPase activating protein 2)
- JMJD6 (jumonji domain containing 6, arginine demethylase and lysine hydroxylase)
- KIF20A (kinesin family member 20A)
- LAPTM4B (lysosomal protein transmembrane 4 beta)
- LBR (lamin B receptor)
- LIG1 (DNA ligase 1)
- LMNB1 (lamin B1)
- LRRC59 (leucine rich repeat containing 59)
- MCL1 (MCL1 apoptosis regulator, BCL2 family member)
- MCM10 (minichromosome maintenance 10 replication initiation factor)
- MCM3 (minichromosome maintenance complex component 3)
- MCM4 (minichromosome maintenance complex component 4)
- MCM5 (minichromosome maintenance complex component 5)
- MCM6 (minichromosome maintenance complex component 6)
- MCM7 (minichromosome maintenance complex component 7)
- MEIS1 (Meis homeobox 1)
- MEIS2 (Meis homeobox 2)
- MELK (maternal embryonic leucine zipper kinase)
- MFAP4 (microfibril associated protein 4)
- MLEC (malectin)
- MYBL2 (MYB proto-oncogene like 2)
- MYCBP (MYC binding protein)
- NASP (nuclear autoantigenic sperm protein)
- NFIB (nuclear factor I B)
- NOLC1 (nucleolar and coiled-body phosphoprotein 1)
- NOP16 (NOP16 nucleolar protein)
- NOP56 (NOP56 ribonucleoprotein)
- NPR3 (natriuretic peptide receptor 3)
- NUDT15 (nudix hydrolase 15)
- NUP107 (nucleoporin 107)
- PARP2 (poly(ADP-ribose) polymerase 2)
- PBX1 (PBX homeobox 1)
- PCDH17 (protocadherin 17)
- PCLAF (PCNA clamp associated factor)
- PCNA (proliferating cell nuclear antigen)
- PFAS (phosphoribosylformylglycinamidine synthase)
- PGC (progastricsin)
- PHGDH (phosphoglycerate dehydrogenase)
- PIK3R1 (phosphoinositide-3-kinase regulatory subunit 1)
- PNN (pinin, desmosome associated protein)
- POLE2 (DNA polymerase epsilon 2, accessory subunit)
- POLR3G (RNA polymerase III subunit G)
- POLR3K (RNA polymerase III subunit K)
- POP5 (POP5 ribonuclease P/MRP subunit)
- PRIM1 (DNA primase subunit 1)
- PRPF4 (pre-mRNA splicing tri-snRNP complex factor PRPF4)
- PRPS1 (phosphoribosyl pyrophosphate synthetase 1)
- QDPR (quinoid dihydropteridine reductase)
- RANBP1 (RAN binding protein 1)
- RFC2 (replication factor C subunit 2)
- RFC3 (replication factor C subunit 3)
- RFC4 (replication factor C subunit 4)
- RFC5 (replication factor C subunit 5)
- RRM2 (ribonucleotide reductase regulatory subunit M2)
- RRS1 (regulator of ribosome synthesis 1)
- SCARB1 (scavenger receptor class B member 1)
- SCGB1D2 (secretoglobin family 1D member 2)
- SCGB2A1 (secretoglobin family 2A member 1)
- SDF2L1 (stromal cell derived factor 2 like 1)
- SHCBP1 (SHC binding and spindle associated 1)
- SKP2 (S-phase kinase associated protein 2)
- SLIRP (SRA stem-loop interacting RNA binding protein)
- SMC1A (structural maintenance of chromosomes 1A)
- SNAP25 (synaptosome associated protein 25)
- SNRPD1 (small nuclear ribonucleoprotein D1 polypeptide)
- SNRPF (small nuclear ribonucleoprotein polypeptide F)
- SOBP (sine oculis binding protein homolog)
- SORD (sorbitol dehydrogenase)
- SRM (spermidine synthase)
- SUB1 (SUB1 regulator of transcription)
- TBC1D4 (TBC1 domain family member 4)
- TESC (tescalcin)
- TFAM (transcription factor A, mitochondrial)
- TFDP1 (transcription factor Dp-1)
- TFRC (transferrin receptor)
- TIPIN (TIMELESS interacting protein)
- TMEM97 (transmembrane protein 97)
- TMPO (thymopoietin)
- TMX1 (thioredoxin related transmembrane protein 1)
- TRIP13 (thyroid hormone receptor interactor 13)
- TSPAN13 (tetraspanin 13)
- TSR1 (TSR1 ribosome maturation factor)
- TUBG1 (tubulin gamma 1)
- TYMS (thymidylate synthetase)
- UBE2S (ubiquitin conjugating enzyme E2 S)
- UBR7 (ubiquitin protein ligase E3 component n-recognin 7)
- UNG (uracil DNA glycosylase)
- XIST (X inactive specific transcript)
- ZWILCH (zwilch kinetochore protein)
- ZWINT (ZW10 interacting kinetochore protein)

Gene set: LJP006 MCF10A 24H-torin-1-10
